Gene set: diethylstilbestrol-4547
Species: Homo sapiens
Database: Harmonizome dataset CMAP Signatures of Differentially Expressed Genes for Small Molecules
Set type: small molecule perturbation
Association: gene-small molecule associations by differential expression of gene following small molecule perturbation
Measurement: gene expression by microarray

Increased expression (97):
ALDOAP2, SLC30A1, KHDRBS2, ADAP2, SIGLEC6, MMP15, SETD3, FH, AADAC, ATP10A, SLCO1B1, RPS6KB1, TPM2, FOXO4, RBM48, VGF, TRAF4, THOC5, NEBL, TLE4, PCYT1A, FGF5, TTC12, IL24, SHOX2,
GATA1, FLT1, HMOX1, SEMG2, AGER, NRN1, CHI3L2, PDE4D, PCDHB3, ZNF280B, KIF1C, VIPR2, PARP6, CYP3A5, RUFY3, MLXIP, NF1, MELTF, GATA4, CDKN1C, ARK2N, SLC1A1, MARK2, CBFA2T2, GFOD2,
SGK2, RASAL2, KCNJ12, FOXF1, SCYL2, STK17B, EDN1, MAP2K7, SCEL, PDGFA, PPIL2, ANGPTL4, PTPRN2, PTCH2, ZNF155, PBOV1, AKAP13, CISH, ATF3, HSPA6, BTN3A2, LRCH1, RNF6, EPS15L1, HES2,
UBE2NL, BRINP2, ICA1, B3GNT3, PRDM2, SLN, SLC9A3, TNFRSF14, OSGIN2, RGS6, CEACAM5, ST3GAL5, KDM5A, LIG4, DNAJB9, SAYSD1, LRP1, MGAT3, IQCK, GK, SPRR3, EML2

Decreased expression (98):
A1CF, ABHD17B, ACIN1, ALKBH4, ALPK1, ANXA2P1, ASPHD1, ASTN2, ATAT1, BAHD1, BFSP1, C1orf159, C3, CA5BP1, CCDC9, CCNJL, CCP110, CD101, CD70, CDH10, CDH3, CLIC3, CNIH3, CNKSR1, CORO1A,
CPEB1, CPSF7, CTDP1, DHX35, DNAL4, DNM3, DTX2, EEF2KMT, ERAP2, FAABTP, FAAP100, FAAP24, FANCC, FBXW7, GLS2, GRTP1, H2BC15, HDAC7, HERC6, HOXA1, HOXA7, HOXC4, HYAL3, IRF1, KDM7A,
KIAA0319L, KLF3, LOC390998, LOC729164, LY6D, MBL1P, MFSD11, MRM1, MX1, NDRG4, NKX3-2, NPFFR1, ODF2, OSBP2, OVGP1, PALMD, PLAT, PLEKHB1, POLA1, PPP1R3C, PRELID3A, PRR15L, PSMB8, PTPRS, RANBP17,
RNF125, RPRD2, RPRM, RPS17P5, SDC3, SELENOP, SH2D4A, SMR3A, SREBF1, SYT17, TCF7L1, TCTN2, TENM1, TEP1, TLR2, TNFRSF8, TRIM21, TRMT2A, TRPC5, USP19, ZNF37BP, ZNF768, ZNHIT2
